MCF7 TRAMETINIB 100NM 24H
Homo sapiens, Enrichr library Sciplex Drug Perturbation Signatures 2025

Set type: genes differentially expressed after treatment with a drug or compound
Resource: https://jaspar.elixir.no/

Up-regulated or higher (499):
ABCC5 ABHD18 ABLIM2 ACACA ACBD6 ACSS3 ACTN4 ADAMTS19 ADAR ADCY1 ADGRA3 ADIPOR2 AGR3 AHNAK AKAP13 ALCAM AMBRA1 AMZ1 ANKRD50 ANTXR1 ANXA9 AOPEP AP1G1 AP3B1 ARF3
ARHGAP10 ARHGAP24 ARHGEF11 ARID1B ARID2 ARID3B ARMC9 ARPC2 ARPC5 ARRDC1 ARSD ASCC1 ASH1L ASTN2 ATF5 ATF6 ATG5 ATOSA ATP11C ATP5MJ ATP6V1A ATP6V1G1 ATP8B2 ATXN1 ATXN7
AVEN BAG3 BAZ2B BCAR3 BCAS3 BCL2 BCL2L13 BCL9L BICD1 BLVRB BMPR2 BPTF BRD2 BRD3 BRD4 BRWD3 CA2 CACNG4 CALCR CALR CAPN1 CAPN7 CAPRIN1 CAPZB CCDC125
CCDC146 CCDC148 CCDC170 CCDC47 CCSER1 CD55 CD9 CDH18 CDK4 CEP290 CERS2 CERS6 CFLAR CHCHD3 CHD4 CHD8 CHLSN CHMP1A CITED4 CLASP1 CLDN3 CLDN4 CLIC3 CLIP1 CMBL
CNPY2 COBL COBLL1 COL12A1 CORO1B COX19 COX4I1 CPA6 CRAMP1 CRPPA CSAD CTBP2 CTNNA3 CTNND2 CUX1 CYBC1 DBT DDX10 DDX17 DENND1B DIAPH2 DICER1 DMWD DOCK8 DPYD
DSCAM DUSP16 ECPAS EDC3 EDEM3 EEF2 EHMT1 EIF4G3 ELF2 ELOF1 ELP2 EML5 ENTREP1 EPB41L1 EPB41L5 EPHA4 EPHA6 EPHA7 EPPK1 EPS15 ERBB4 ERC2 ESD ESR1 ESYT2
EVL EXOC6 EXOC6B EZH1 FAM117B FAM222B FAM234A FAR1 FARP1 FBP1 FGF12 FLNB FLVCR2 FNBP1 FOSL2 FOXP1 FXYD3 FZR1 GAN GAPDH GAPVD1 GATA3 GFRA1 GIT2 GLRA3
GLRX3 GNAQ GNG5 GNGT1 GOLGA4 GPATCH2 GPC6 GPR157 GPRC5C GREB1 GREB1L GRHL2 GRIK5 GRN GSE1 GULP1 H2AC6 H2BC5 H2BC8 H3C4 H4C8 HACD2 HACL2 HDGF HELZ
HIP1 HIPK2 HIVEP2 HIVEP3 HLA-E HMCN1 HNRNPC HRNR HS3ST3A1 HS6ST1 HS6ST3 HSDL2 HSPA5 HSPB1 IBTK IFI27 IFI6 IGFBP5 IGSF3 IKZF2 INO80D INTS6 INTS9 IP6K2 IQCE
IQSEC1 IRF2BPL IRX3 ITPRID2 IVD IWS1 JAK1 JAK2 KAT6B KCNK1 KCNK5 KDELR1 KIAA0319L KIF13A KIF21A KITLG KLHL13 KLHL27 KMT2E KMT5B KPNA1 KRT19 KRT8 LAMP1 LANCL2
LARGE1 LGALS12 LGALS3 LLGL2 LMBR1 LMX1B LPCAT1 LPGAT1 LRP1B LRRFIP1 LRRFIP2 LYPD6 LYPD6B LYST MACROD1 MAGI3 MALRD1 MAN1A1 MAN1A2 MAP2K2 MARK3 MAST4 MAVS MB21D2 MBD4
MBD5 MBTPS1 MCEE MDGA2 MDK MED13L MEIS1 MINDY1 MMP16 MORF4L2 MUC1 MXD1 MYL12A MYO16 MYO1D MYO1E MYOF NAALADL2 NBEA NCAM2 NCKAP5 NCOA1 NDFIP1 NDUFB9 NECAB1
NELL2 NEO1 NFAT5 NIPAL2 NIPBL NKTR NOS1AP NOTCH3 NPEPPS NR3C1 NRCAM NRG3 NSD1 NSRP1 NUMA1 OSBPL8 PARD3B PARP4 PARVA PCBD2 PCDH10 PCLO PDZRN3 PEAK1 PEBP1
PEX11A PGM5 PGR PIAS3 PIK3R1 PIK3R3 PIP4K2A PKIB PKN2 PLA2G12A PLEC PLIN3 PLXDC2 PMPCA PPDPF PPIF PPM1H PPP1R15B PPP1R7 PPP2R2C PPP2R5A PPP6R1 PRDX1 PRELID3B PREPL
PREX1 PRKCD PRKG1 PRLR PSD3 PSMA3 PSPC1 PTBP2 PTPN4 PTPRF PTPRG PURA RAB11FIP3 RABEP1 RABGAP1 RABL6 RASGEF1B RASSF8 RBBP6 RBL2 RBM26 RBM33 RCL1 RDX RGS6
RHOB RHOBTB3 RNASE12 RNF115 RNF130 ROBO1 RPRD1A RRBP1 RXRA SACK1B SAMD12 SANBR SARAF SASH1 SBF2 SCAF11 SCAMP2 SCUBE2 SDCCAG8 SEC16A SEC24B SEC24D SEC62 SEC63 SEL1L
SELENBP1 SEMA3C SERINC1 SEZ6L2 SGMS1 SH3BP5 SH3GLB2 SHISA9 SIAH2 SIPA1L1 SLC13A3 SLC24A3 SLC26A2 SLC2A13 SLC38A1 SLC4A10 SLC9A2 SLFN5 SMARCC1 SNTB2 SOAT1 SOS2 SOX12 SPATA7 SPATS2L
SPDEF SPOPL SPTAN1 SRGAP1 SSB STARD13 STC1 STC2 STK24 STX8 SULF2 SYT1 SYTL4 SYTL5 TAF7 TAGLN2 TAOK3 TAPBP TBC1D9 TBCA TCEAL4 TENM3 THRB TJP1 TLE5
TM7SF2 TMC4 TMEM117 TMEM164 TMEM64 TMTC2 TOB1 TOB2 TOP6BL TPD52L1 TRAF5 TRIM26 TRIP12 TXNIP TXNRD1 TYW1B UBE2E2 UBE2H UBE2R2 UBE3A UBP1 UBR5 UBXN7 UGCG ULK1
USP40 UVRAG VAV2 VAV3 VEPH1 VPS13A VPS53 WDR12 WDR44 WIPF1 WSB1 WWOX WWP1 XRN1 YME1L1 YPEL3 ZDHHC20 ZFAND3 ZFHX3 ZKSCAN1 ZNF346 ZNF438 ZNF519 ZNF623

Down-regulated or lower (498):
ABAT, ABCC3, ABHD2, ABR, ACSL3, ACTG1, ADAM17, ADGRG6, ADNP, AFG2A, AGAP1, AGR2, AK1, ANKIB1, ANKS1B, ANP32B, AP2S1, APBB2, APOLD1, APP, APRT, AREG, ARHGAP11B, ARID1A, ARID4A,
ARID4B, ASAP1, ASAP2, ASPM, ATAD2, ATG4B, ATP13A3, ATP1A4, ATP5F1E, AZIN1, BICDL1, BIRC6, BLM, BMP7, BRCA1, BRCA2, BRI3BP, BRIP1, BSG, CADPS2, CALM2, CALU, CAMK1D, CAMKMT, CAPN8,
CCND1, CCNI, CCT5, CD151, CD63, CD81, CDC42BPA, CDKAL1, CDT1, CDV3, CENPB, CENPF, CENPP, CEP128, CHD1L, CHSY1, CLSTN2, CMC2, CMSS1, COA1, COG5, COQ10B, COX8A, CREB1, CRIM1,
CRK, CSE1L, CST3, CSTPP1, CTNNA1, CTSB, CTSD, CUEDC1, CUL3, CYB561, CYBA, CYRIB, DAAM1, DCAF7, DDB2, DDHD1, DDX46, DEK, DENND1A, DIAPH1, DIAPH3, DIDO1, DIP2B, DIP2C, DNA2,
DNAJB14, DNAJC22, DNAJC5, DNMBP, DOCK1, DPEP2, DROSHA, DSPP, DTNA, DTNBP1, DYNC1H1, E2F3, ECE1, EDF1, EEF1A2, EGR1, EIF3B, ENO1, EPCAM, EPRS1, ERRFI1, ESYT1, ETF1, EXT1, EZH2,
FAM168A, FAM193B, FANCA, FANCC, FANCI, FARS2, FBXO11, FBXO42, FERMT2, FGF13, FLNA, FMN1, FOXK2, GABPB2, GATAD2B, GINS1, GLG1, GNA14, GNAS, GPATCH8, GPHN, GPHRA, GPRC5A, GRB2, GSPT1,
GTF2I, GTF2IRD1, H2AZ2, HADHA, HDGFL3, HECTD1, HIF1A, HNRNPF, HNRNPLL, HNRNPU, HP1BP3, HSP90AA1, IARS1, IGSF1, IMMP2L, INPP4B, INSR, IPO9, IQGAP1, ITGB1, ITGB5, ITGB6, KATNIP, KAZN, KCNK6,
KIF3B, KMT2C, KNL1, KNTC1, KPNB1, KRT80, KTN1, KYNU, LCOR, LDLRAD3, LEO1, LIN52, LITAF, LMNB1, LONP2, LONRF2, LPP, LRCH1, LRIF1, LRP5, LRSAM1, LSR, LTBP1, LY6E, MACC1,
MACF1, MACROD2, MAD1L1, MAML3, MAN2A1, MAP3K1, MAP3K20, MAP3K3, MAP4, MAP4K3, MARCHF5, MBNL1, MCCC2, MCM10, MCM4, MDM2, METTL2A, MGP, MIS18BP1, MKI67, MLEC, MLXIP, MPZ, MRPL13, MSH2,
MSI2, MTCL2, MTHFD1, MYBL1, MYH9, NAV2, NCAPG2, NCOA3, NDUFAF6, NEBL, NECTIN2, NEDD4L, NF1, NFATC2, NFIB, NFX1, NHP2, NHS, NOLC1, NOP58, NPLOC4, NRP1, NSD2, NSMCE2, NT5C2,
NTN1, NUCKS1, ORAI2, OSBPL10, OSBPL1A, OSGIN2, PA2G4, PACS1, PARD3, PAWR, PBX3, PCMT1, PDIA6, PDLIM5, PDS5A, PDXK, PFKFB3, PHIP, PIP5K1A, PITPNA, PITPNC1, PKM, PLOD2, PMEPA1, POLK,
PPFIA1, PPIB, PPM1D, PPM1E, PPP1R13B, PPP2R5E, PPP4R3A, PPP6R3, PRAG1, PRC1, PRIM2, PRKCA, PRKCE, PRKCH, PRKCI, PRKCSH, PRKDC, PRR11, PRRC2B, PSMD6, PSMD7, PTBP3, PTGES3, PTPN12, PTPN2,
PTPRE, PUS7, R3HDM1, RAB33B, RAD51B, RAD51C, RAD9A, RALGAPA2, RARS1, RASA2, RBM15, RBM47, RERE, RFWD3, RGS3, RHOC, RIPOR3, RNF168, RNF19A, RNF216, RNF24, ROCK1, RORA, RPL13A, RPL15,
RPL18A, RPL23, RPL28, RPL30, RPL32, RPL37, RPL8, RPLP0, RPLP1, RPLP2, RPN1, RPS11, RPS15, RPS17, RPS18, RPS19, RPS2, RPS24, RPS25, RPS29, RPS3, RPS6, RPS6KB1, RPS8, RPSA,
RPTOR, RSBN1L, RSF1, RSRC1, RTN4, RUFY1, RUNX1, S100A10, SAMD1, SAP30BP, SCCPDH, SCD, SCLT1, SDK1, SEC11A, SEPTIN9, SERINC3, SERINC5, SERPINA2, SERPINA3, SFPQ, SGCG, SH3D19, SHMT1, SHROOM3,
SIDT1, SIL1, SIN3A, SIPA1L3, SKA2, SLC19A1, SLC1A5, SLC38A2, SLC39A6, SLC52A2, SLC9A7, SLF2, SLMAP, SLTM, SMAD3, SMC4, SND1, SPINT2, SPIRE1, SPPL3, SPRED2, SPTBN1, SPTLC2, SPTSSB, SRPK2,
SSH2, SSR4, ST8SIA6, STAG2, STIL, STK38L, STK39, STOX2, STT3B, SUMF1, SYNE2, SYT12, SYTL2, TAC4, TAMM41, TANC2, TASOR2, TBC1D16, TBC1D5, TBL1XR1, TCERG1, TCF12, TCF7L2, TET2, TEX2,
TFF1, TFF3, TFRC, TGOLN2, THBS1, THOC2, THSD4, TIAM1, TMEM150C, TMEM245, TOM1L2, TOP2A, TOPBP1, TP53, TPM4, TPT1, TPX2, TRAF3, TRAM1, TRAPPC9, TRIM33, TRIM37, TRIO, TRPM7, TTC17,
TUBA1B, TUBB, TUBB4B, TUBD1, TXNDC12, UBA52, UBC, UBE2B, UBE2D2, UBE2D3, UBE2K, UBE2O, UBE3D, UBL3, UGDH, UPF2, USP32, USP6NL, UTRN, VCL, VMP1, VPS72, VSIG10, WAC, WASF2,
WDHD1, WDPCP, WDR62, WDR70, WEE1, XBP1, YES1, YWHAE, ZC3H18, ZFAND6, ZFP36L2, ZFP64, ZNF106, ZNF148, ZNF217, ZNF280D, ZNF367, ZNF592, ZNF644, ZNRF3, ZRANB3, ZSWIM6, ZZZ3
